# Acetazolamide

Organism: Homo sapiens
Source: Enrichr library LINCS L1000 Chem Pert Consensus Sigs
Set type: genes differentially expressed after treatment with a drug or compound
Resource: https://maayanlab.cloud/sigcom-lincs/#/Download

Up-regulated or higher (247):
EIF2S3 FGA NUDT11 SCGB2A2 GPX7 ASS1 PSMA1 ADAM19 MDFIC TMEM50B DNAJC7 LSM5 ANXA1 MRPL39 CCNC SACS PCLAF ESR1 NUDT6 COL10A1 SERPINB5 RTN2 TGIF2 TMEM259 PRPF4
CDC42 THBS2 ADAT1 BSG PSMA2 SEMA5A ABHD10 IL27RA MRPS2 CDC20 SLC35E2B TPRKB RSL24D1 SOHLH2 TMEM33 POLE2 KIF2A HBB NUSAP1 SELL FAR2 DMAC2L ADAM12 PTX3 NLRP2
SRGN PAPSS2 TXNDC9 CXCL2 SERPINA3 ATG3 E2F2 PAGE4 NRGN MYBL1 LBP EIF5A RAN KRT8 LY6E CCR2 PLCB1 NDUFB5 CEMIP ERAP1 PPBP PYROXD1 NDUFA9 DUT SERPINB9
PDIA3 NR2F6 RPA2 NELL2 RRAS2 GNPTAB MAD2L1 PON2 BHLHE41 GAS1 CCR7 EIF3J PCNA GRB14 OPN3 RAB11FIP1 PSME2 CA2 TF ZNF277 NUP37 ATP6V1H DCUN1D4 AMIGO2 CNIH1
ALCAM HMMR GYPC PLEKHJ1 HELLS CAMK2N1 PPA1 MINPP1 DNAJA3 RAB29 THBS1 GTPBP8 SEMA4C CORO1C CYCS RAD54B DYNLT1 TMPO PRDX2 PRKACB ALAS2 PLGRKT MRPL35 DLST HINT1
PLAC8 PNO1 PFDN4 ZWINT MRPL15 CSPG5 THAP10 TIMM9 MSH2 FMO3 UGT2B28 HEY2 COMMD8 GOLT1B GOLGA8A NEK7 TRIM22 PBK PDE4B SLC25A24 SLC39A8 SLC4A1 NPTX2 RCN1 RRM2
MS4A1 HSPA8 SOCS2 SLC35A5 P3H4 RAD23B TIMM17A DEPTOR APOC1 CSTA TFRC SCGB2A1 IFNGR1 STAR RGS10 MUC16 CHIT1 MAP2K6 CPOX MAT2B VRK2 GPR183 CARMIL1 CD200 SDC1
BST2 MPO HLA-DOB PF4 SLC30A1 CYTL1 NFKB2 EOGT SCGB1D2 LMNB1 STK17A ZNF586 VCAN STIMATE HBD PHF20 PRKCQ LPL AASDHPPT TCAF1 ATP1A2 GMPR APOE NNMT CTTN
LAMP5 DTL HOXB2 MCM6 GEMIN2 CCNB1 ERGIC2 EEF1A2 CCNG1 ACYP2 PRKD3 ANXA6 PXMP2 MUC5B S100A8 FADD TFPI2 ADAM28 AHSP LRRN3 ITFG1 ADGRG2 DIPK1A STAT4 NMI
ACTR6 CHFR MSLN VAMP8 ADI1 DYNLT3 MAMLD1 NEK2 ALB TFAP2C U2AF1 CDH2 MT2A DUSP11 RBM34 GINS1 POLG2 GMFB AK5 HOXB6 CCND1 KRT18

Down-regulated or lower (248):
ZSWIM8 ALOX5 ANXA3 QDPR MLLT11 PEPD VEGFA MTCL1 CHN2 CYFIP2 COLEC12 KANK2 NRN1 HMGCS1 NEU1 TPSB2 MTUS1 ZFP36L1 RAB7A STAB1 CYP4F3 SQSTM1 ZZEF1 AKR1C2 FCGR2C
SMAD7 MAF LTF CLCA1 TSPAN7 HSPA6 PRUNE2 PCGF2 NFATC4 RNASE1 PGAP3 TNFAIP2 SELENOP CD34 SIGLEC1 SMTN RNF40 ZNF574 EIF1AY PLAGL2 GALNT7 TSPAN4 EXOC7 RALGDS RRAGA
DNAJB1 DNAJB2 CYP51A1 TNS1 TMEM147 HSPA2 WLS CDKN1A ETS2 MAOA FOLR2 DES TSC22D4 PRSS8 PMM1 MYH9 ALDH1A3 TBCB PLAAT3 CASP10 LILRB2 PELI2 CD14 FABP5 NAPA
CHIC2 CXCL1 AKR1B1 MXRA7 LYST FMOD IL13RA2 EFNB2 EPB41L3 TBCD AKR1C3 HSD17B14 LGR5 ARAP1 SF3B1 CRISP3 SLC29A1 ERG PFN2 TNXB MGAM LYVE1 UPF1 VAT1 ALDH1A1
TBC1D16 MGP CPE STC1 GPI VSIG4 LIPG TNFSF13 OLFML2A ZDHHC11 CSRP1 GALC ARL8B PMP22 NDRG1 RBPMS ACLY IFRD1 AKR1C1 SCPEP1 PXN CTSL SLC16A6 STAP2 TSPAN8
CCDC86 SLC37A4 TENT5A BASP1 CXCL14 CLEC3B DPT SCD SPARCL1 TUBA4A KLK11 ACSL1 AQP3 ABCC5 KLF5 UPF3A TPSAB1 ELOVL5 REG3A CCL4 LRIG1 SIK1 REG1A TRIP6 PPL
CREB1 DDIT4 GIMAP6 ANKRD10 DRC9 PTPRN2 PER3 RGL2 FCGBP DYSF C1QA GLUL DDR2 CDK5RAP3 ABL1 MAFB RGS5 C2 SLC39A14 AHNAK2 PRPF8 CD44 FZD5 FN1 CPM
CCL13 PLPP3 APOD SOX9 TSPAN14 MALL GRB7 GLS MYLIP KLHL21 RNF167 GEM CEBPG ITGAM TPPP3 PER2 HSPB8 PDZRN3 GPX3 GSTP1 EFHD2 ACSL3 PLBD1 PFKP GRN
PER1 PDK3 KDM5D PPP1R13B ANGPT2 SERPINB2 STK26 ENO2 STK39 VKORC1 AGR2 GNAI1 SSBP2 CHERP MFAP4 NPC2 IRS2 DAAM2 CEACAM6 FGFR3 LSS ADGRA3 SLC7A8 CD163 PLVAP
ERBB2 CD209 PIGT POLR2I GPNMB FGL2 JMJD6 PLTP LILRA2 ACTN4 CDA C1QB P2RY13 TCIM VWF EIF4H HMOX1 CLEC2B AKR1B10 FCGR3B FCGRT CEACAM8 KIF5B
